0198306-0000-7069
Homo sapiens, Harmonizome dataset CMAP Signatures of Differentially Expressed Genes for Small Molecules

Set type: small molecule perturbation
Association: gene-small molecule associations by differential expression of gene following small molecule perturbation
Measurement: gene expression by microarray

Increased expression (98):
MAST2, ZBTB43, TBXA2R, SEC63, FH, PHC1, HLCS, EEF2KMT, RAB3B, SQSTM1, IL1RAP, SLC29A3, VCAN, SH3TC1, TAGLN3, CYP2E1, MTHFR, MED14, RAB35, VASP, HAUS5, EFNA3, TRMO, ZNF609, ZC3HAV1,
OR7E47P, LAMP1, CUL5, AHI1, DGCR8, SPN, PDE8B, CACNB3, MAOA, NPM3, EHHADH, HIGD2A, STAG3, DMWD, ZNF174, CTC1, LIMK1, TTC12, TMC7, LRRC40, CTSZ, POMT2, RASSF1, EPHX2, PLCB3,
SCML2, FBLN1, MAGOH2P, SUN2, RAB3A, HOXB5, SCAPER, RIMS3, MXD3, MMP14, TSKU, CPS1, CYLC1, PRKACA, ALDH1B1, SLC7A8, PHLDA3, SGSM3, FLOT1, RAI2, CIAO1, LYST, STYK1, ZNF177, FGF2,
ITM2B, ERCC1, SGK2, ICAM1, MLH3, APP, TRAPPC14, SCAMP5, PKNOX1, FGFR1, ZNF287, ABHD17B, PRPH, TPRA1, STAG3L4, PGGT1B, ABCG1, ECE1, CTNS, CEP170B, TRAF6, ECM1, TRIM25

Decreased expression (99):
ABCA3, ADAM15, AGPAT3, ALDOC, ARHGEF10L, ASB13, BCAS3, C8orf44, CASP3, CD82, CDK9, CRISPLD2, CRY2, CWF19L1, DENND3, DNAL4, DOCK1, DTX2, DYNC2H1, ECI1, ELP3, ERAP2, ERCC2, ERN2, FAM131B,
FCGR2A, GAB2, GALT, GID4, GPR3, GRAMD1C, H2AC13, H2AC14, HMGB3P1, HPS6, HS1BP3, IFI6, IFIT2, IFIT3, IPPK, KCTD15, KDM3A, KLHL36, KPNA5, LIG4, LOC257152, LPAR3, LRRC49, MACO1, MAGEA6,
MAGEH1, MATCAP2, MATN3, MCMBP, MICAL1, MN1, MPDU1, NALF1, NDE1, NDRG1, NUPR1, OSMR, PARD6A, PDPR, PENK, PGM5, PMCH, PPP4R3B, PTK6, RAB17, RNF113A, RNF19A, SEMA4A, SEMA4D, SHROOM2,
SLC25A40, SLITRK5, SPIDR, SREBF2, SRGAP2, TEP1, TMEM183A, TOR4A, TRAIP, TRIM45, TSLIG2, TSPAN1, USP5, VPS35L, WDR13, XPNPEP3, ZBTB44, ZFHX2, ZNF136, ZNF281, ZNF286A, ZNF408, ZNF426, ZNF654
